Organism: Mus musculus
Source: Enrichr library HDSigDB Mouse 2021
Set type: gene signatures collected for Huntington's disease research
Resource: https://www.hdinhd.org/

Genes (161):
Aacs, Aars2, Abcb8, Abcg1, Abhd1, Acaa2, Acacb, Ackr5, Aco2, Acot11, Acsf3, Adipor2, Afg3l2, Aifm2, Apeh, Arhgap26, B4galt4, Bcl7b, Cat, Cav1, Cd151, Cdk5rap1, Cebpg, Ciao3, Col27a1,
Coq8b, Cox10, Csl, Cyc1, Cyren, Dclre1b, Ddit4, Dhrs3, Dlat, Dysf, Egln1, Eif4e3, Epn2, Fam241a, Fgf14, Flad1, Foxq1, Galnt11, Ggta1, Gimap3, Gpd1, Gpd2, Grb14, Grtp1, Gtpbp3,
Gtpbp8, Gypc, Gys2, Hadha, Hdhd2, Hecw2, Hey2, Hipk1, Hk2, Hoxc4, Hoxc5, Hoxc6, Inafm2, Irf2bpl, Itprid2, Jmjd8, Klf13, L3hypdh, Letmd1, Lonp1, Lpin1, Ltbp2, Mapkap1, Mars1, Mief1,
Miga2, Mims1, Mlxipl, Mmab, Mrps18b, Myo10, Myo1b, Nab1, Nampt, Nbr1, Ndrg3, Noa1, Nudt12, Nudt13, Opa1, Pcyt1a, Pcyt2, Pde3b, Pex11a, Pfkl, Pfkp, Phlda3, Pigq, Pisd, Plin5,
Plpp6, Pnpla3, Ppip5k1, Ppp1r3b, Ppp2r5a, Prdm16, Prkch, Ptp4a1, Raf1, Ralgapa1, Rangrf, Rasgrp2, Rbck1, Rfx2, Rgs3, Ripk4, Rnpep, S100b, Samm50, Sars2, Sdk2, Sema6b, Sema7a, Serpini1, Sf3b2,
Sh3bp5l, Sh3kbp1, Sirt7, Slc18b1, Slc1a5, Slc25a19, Slc25a48, Slc35a4, Smarcb1, Smarcd2, Spg7, Spsb1, Srebf1, Stard5, Sun2, Syde2, Taldo1, Tars2, Tbrg4, Tchp, Tcim, Tctn3, Tef, Timm44, Timp4,
Trap1, Trarg1, Trmu, Tsfm, Tspan13, Ube4a, Uqcrc1, Vldlr, Vps52, Yap1, Ywhag

Gene set: Up-regulated Genes In Brown Adipose Tissue Of HD Q175 Mice PMID26900923
Study: PMID:26900923
